Gene set: MASTL knockdown 96h HA1E
Species: Homo sapiens
Database: Enrichr library L1000 Kinase and GPCR Perturbations
Set type: genes differentially expressed after knockdown, knockout, mutation or overexpression of the named gene
Resource: https://clue.io/

Up-regulated or higher (300):
SETDB1, OR1F2P, CDT1, TMEM151B, FCAR, ADRA2C, IGSF9B, SUPT5H, FSCN2, SARDH, RFXAP, KLKB1, NPY4R, TRAPPC6A, SBF1, ONECUT2, PLCH2, TNFRSF10D, ZCWPW1, FERMT1, AKAP8L, INSRR, ZFP36L2, SIDT1, TBX1,
TCP1, NYX, MAT2A, NDUFB8, HES2, DOT1L, SPINK1, RNF25, CD72, PIK3R3, NPPC, ZER1, ARRB2, LOC100129648, CNOT4, FBXW11, MR1, SMR3A, ACTL7A, WFDC8, PHF20, PIK3R2, TBXA2R, RAP2A, NDOR1,
FAM120C, PRM2, SEC14L4, CES1P1, SAG, RNF17, ANGPT2, GPR68, OR3A2, SLC6A7, ZNF79, CHAT, TMED7, CAMK1G, CBX5, KIAA1614, HDAC3, PGLYRP1, TNXB, CEND1, CNGB1, ZNF512B, GCM1, GTPBP1, TNR,
ADAM7, SART3, HIGD1B, PTPN21, PAH, TECPR2, ADCY10, ANKRD53, RAP1GAP, FOXL1, PYY, HNRNPR, PHEX, MAGEA6, LLPH, TULP2, FBXW10B, BCL2A1, SPAG11A, MYT1L, RIMS2, NACA, ABHD6, FES, NRDE2,
MMP25, HTR3B, APOC4, MNT, TRAK1, GNPDA1, ALDOB, MAGEA3, INSIG2, JOSD1, NRG2, SYT12, KRT35, RUNDC3A, FLJ11292, ADAMTSL2, ZXDB, CBX4, PRKCE, MMP3, ARHGAP22, PCDHA10, NKX2-5, GFER, NR5A1,
FCGR1A, TGFBRAP1, TTI2, SHH, RUNX1, ARHGAP17, TRIM52, ACTL7B, CMKLR2, IL12B, DGCR5, SIK2, CINP, PDAP1, CCDC70, ENTPD7, NEU2, IQSEC3, TAS2R13, MAPK4, ZBTB3, SNTB2, FOXD3, DHX34, FAM131A,
PARD6B, KMT5A, MLLT1, DAGLA, TPGS2, MANEA, ACP1, CDH12, JAK3, VCPIP1, DYRK1B, LITAF, RIPOR2, DENND3, SDHAF1, ANTKMT, KCNA6, OR11A1, POU4F3, ZNF3, LFNG, BUB1B, AVPR2, KLF17P1, CELA2B,
TMEM144, TRIM14, ADRA1A, CRLF2, DYRK4, CDK2AP2, MATN3, RBFOX2, XRCC3, ADAMTS12, RHBDL1, FAM168A, SIGLEC8, PACS1, EIF5B, EPX, MTMR3, P2RX2, ZFY, HEXA-AS1, RPIA, RPA4, MORF4L1, FAM182A, DDX41,
AIRIM, ETNPPL, TEX41, GRIK4, SLC67A1-AS, TREH, LOC100294145, HAMP, ORM1, NDUFB7, RFC1, OPN1SW, PDGFA, KANSL3, TAF1, NEUROG3, NTRK2, HOXD12, SCN2B, DNTTIP2, SP110, CRYAA, ELAVL3, QKI, ACOXL,
MCFD2, GH2, SEC24D, HOXA3, DYRK3, H4C7, GPR25, GUK1, SHARPIN, TTLL1, TNFSF14, RABEP1, H6PD, TGFBR1, DGCR6L, TMEM177, SLIT3, KLF9, ADAM3A, CCNJL, C3orf36, FBXL15, OR3A3, YY2, SLC66A3,
TERT, TCL6, TTC38, PPIAL4A, MAP2K1, ADTRP, GCGR, MED12, S1PR5, DBF4B, ZNF207, KCNJ5, CSNK2A1, PA2G4, DGKQ, MSI1, TF, MTFR1, GOLGA8G, SLC28A3, KRTAP5-9, OR1D2, CCNK, PTGS2, FSHB,
REPS1, XYLB, RAP2B, CDADC1, CACNA1C, RBMXL2, SERTAD3, PSORS1C1, NR2F6, ITGA9, TMEM186, UBE2D3, NPHS1, AVP, KIF25-AS1, FLJ11710, KITLG, CFAP46, DRD4, PRKCG, DALRD3, EDN2, PPP1R10, GIPR, HARS2

Down-regulated or lower (300):
HMGN2, DEFA6, H2BC13, PARG, PPIA, ZNF783, ATP2C1, LRRC8E, NRDC, TMCO1, GTPBP4, LOC100507009, CROCCP2, RSPH14, PLCH1, CDH20, RPSA, EMC1, CSTF2, GNB5, EAF2, EGF, ZFP36L1, STX12, ID2B,
RPS23, MRPL4, RPS3A, H2BC12L, KIF3C, GOLT1B, S100A7, CNTNAP1, ERG28, ABI1, RAB28, CHI3L2, LMX1B, CYP2A7P1, FRAS1, QSER1, MAFB, DUS2, CWC25, MAPKAP1, IKZF3, KRT83, DOCK1, SSBP1, ASF1B,
CIAO1, EIF4E2, ASMT, FAM66D, KXD1, SHMT1, FHL3, SRSF5, LRRN2, ATP5MF, ZBP1, TRAF6, SLC35B1, DDX47, UIMC1, UBE2NL, CYLC1, WRAP73, ZNF234, RPL21, MANSC1, SLC25A15, ARHGAP24, TLCD3A, PMS2P2,
NUP88, ALS2CL, CABP5, PDE4D, VCPKMT, NEK1, MADD, RPS10, MRPS18C, BLVRA, RPL24, RPL41, MSN, RAP2C, CLIP4, CAMSAP1, SRPK1, USP20, SLC24A1, PAXBP1, NOVA1, LOXL2, MLYCD, ATP6V1F, SLC30A4,
AZGP1P1, DOP1B, CALR, RAD51D, ITGB1, LIMS3, ATP6V0A2, RBM42, ARGLU1, NUS1P3, SCAP, RFNG, ADAMTS3, DRICH1, PYGL, SUPT20H, INPP4B, NAA35, GIT2, TADA3, CSPG4, RER1, UBR4, SETD4, NPPB,
LRCH3, TM9SF2, DYNLT1, TINF2, RPS18, RAB3B, ARHGEF10L, TRIM9, SMAP1, UQCR10, TOR1A, LBX1, SSX3, RHBDD3, SS18L2, NUBP2, CLIP1, DPH5, PAOX, TAAR3P, BIN1, STOML1, CYTH3, TXNRD2, CENPI,
ZNF8, MVP, NPAS3, COL18A1, EYA3, ZSCAN12, PRO2012, GINS3, IFITM3, LOC440434, PSG7, RABL3, THTPA, CEBPA, ARMC8, EXOSC9, GOLGA8H, TTC17, ELK4, CACYBP, ZFP37, GIMAP4, SLC8B1, KIAA0586, HRH3,
COX16, NOX3, RNF10, CUL9, KBTBD11, CRYGC, SLC75A1, TTC23, TRAPPC3, SLC9A5, STAM, BMP6, OGG1, KIAA1549L, RPH3AL, RPS27, LRRC19, POLR3F, LOC400084, KLHL18, VSIG10, KIF18A, TCP11, LBR, E2F8,
LAMA5, PLPP1, TSC22D2, TRGV5, SPX, MUC8, SPTLC1, NR2C1, PWP1, HS3ST1, RPS20, TMPRSS2, ZNF484, IER3, JPT2, IL17RA, LAX1, UTP20, AADAC, PRPS1, RIF1, NUFIP1, IL9, RPS12, NAT10,
TOR1AIP1, PTPN9, VPS9D1, IFT54, COX4I1, WAC, SYNCRIP, TYW1, PDHX, PALMD, ACTG1, TINAGL1, CTAGE9, SLC11A2, RBMS2, OCLM, TRMT5, RHOT2, RAI2, SLC22A7, IPPK, CTRL, SPATA31C2, RNLS, RPL23A,
SYDE1, RPS6KA4, GMCL1, AREG, NSFL1C, RPL7A, KCNJ1, ST3GAL6, ORC5, MYD88, KCNJ13, MLEC, SLC25A16, WAS, DYNLL1, CAMKMT, RPL19, LONRF3, ZNF35, RNF8, PIK3C3, OLFML3, COQ3, LRP8, ICA1,
CEP135, DPY19L1P1, RRAGB, STAMBPL1, OPN3, PTCD3, SLC41A3, TIMCC, MGST3, VBP1, FBXO3, DDAH2, MMD, URB2, ACE2, RPL32, DEPDC5, RPL15, PRCP, PRORP, FANCI, FBXO4, SLFN12, PAX9, PHF3
